Organism: Homo sapiens
Source: Enrichr library LINCS L1000 Chem Pert
Set type: genes differentially expressed after treatment with a drug or compound
Resource: https://clue.io/

Up-regulated or higher (62):
ADAM11, ALDOB, AMACR, AMDHD2, APOE, ASCL1, ASMTL, ASRGL1, ATN1, ATP2B1, BHLHE40, BIRC2, C2CD5, CACNG5, CBLL1, CCKBR, CDC25B, CDHR1, CLASP2, CNTN2, COL8A2, COQ8A, CRIM1, CRTC3, CRY2,
CYP2W1, DHTKD1, DNMT3L, DPT, ELP4, ENDOU, ENPP1, ENTREP3, EPOR, ETV2, FOXC2, FRS2, GAPDH, GHR, GNAI2, GRID2, GRIK1, HSD17B11, MAGOHB, MAIP1, NAXD, PNP, PROS1, PTK2B, PTPRC,
RRP8, SNCA, STK10, TMEM230, TRIM13, UBQLN2, USP14, VCAM1, VWA7, ZSCAN5A, ZSWIM1, ZWINT

Down-regulated or lower (51):
- ACOX1 (acyl-CoA oxidase 1)
- ACTB (actin beta)
- AMD1 (adenosylmethionine decarboxylase 1)
- AMH (anti-Mullerian hormone)
- ANXA3 (annexin A3)
- ARID3B (AT-rich interaction domain 3B)
- ARL1 (ARF like GTPase 1)
- ATG4B (autophagy related 4B cysteine peptidase)
- ATP6V1D (ATPase H+ transporting V1 subunit D)
- BABAM2 (BRISC and BRCA1 A complex member 2)
- BFSP2 (beaded filament structural protein 2)
- C2CD2 (C2 calcium dependent domain containing 2)
- CDC16 (cell division cycle 16)
- CDKL5 (cyclin dependent kinase like 5)
- CENPA (centromere protein A)
- CES3 (carboxylesterase 3)
- CMA1 (chymase 1)
- COL4A6 (collagen type IV alpha 6 chain)
- COL5A1 (collagen type V alpha 1 chain)
- CYLD (CYLD lysine 63 deubiquitinase)
- DAXX (death domain associated protein)
- DBN1 (drebrin 1)
- DEGS1 (delta 4-desaturase, sphingolipid 1)
- DNAJC1 (DnaJ heat shock protein family (Hsp40) member C1)
- DUSP3 (dual specificity phosphatase 3)
- EED (embryonic ectoderm development)
- EGFR (epidermal growth factor receptor)
- FGFR2 (fibroblast growth factor receptor 2)
- FLJ11292
- FUBP1 (far upstream element binding protein 1)
- FXYD3 (FXYD domain containing ion transport regulator 3)
- GAS7 (growth arrest specific 7)
- GK (glycerol kinase)
- GPATCH3 (G-patch domain containing 3)
- GPX7 (glutathione peroxidase 7)
- GTF2A1 (general transcription factor IIA subunit 1)
- GUCY1A2 (guanylate cyclase 1 soluble subunit alpha 2)
- HLA-DMA (major histocompatibility complex, class II, DM alpha)
- KCNJ13 (potassium inwardly rectifying channel subfamily J member 13)
- LINC01565 (long independently transcribed non-coding RNA 1565)
- LSR (lipolysis stimulated lipoprotein receptor)
- NRG1 (neuregulin 1)
- NUP210 (nucleoporin 210)
- PSME2 (proteasome activator subunit 2)
- RPN1 (ribophorin I)
- SACK1E (scaffolding CK1 anchoring protein E)
- STAT5B (signal transducer and activator of transcription 5B)
- TFDP1 (transcription factor Dp-1)
- TIMM17B (translocase of inner mitochondrial membrane 17B)
- TIMM9 (translocase of inner mitochondrial membrane 9)
- ZC2HC1C (zinc finger C2HC-type containing 1C)

Gene list: CPC015 MCF7 24H-reserpine-10.0
